Organism: Homo sapiens
Source: Harmonizome dataset CMAP Signatures of Differentially Expressed Genes for Small Molecules
Set type: small molecule perturbation
Association: gene-small molecule associations by differential expression of gene following small molecule perturbation
Measurement: gene expression by microarray

Increased expression (98):
ST8SIA2, ACAN, MMP13, PSORS1C1, CCL27, SNCG, PDE4DIP, TOX, COL14A1, MST1, EMID1, ID4, HLA-DPA1, FOXP3, PRR5, HTR2B, HOXD13, LDLRAD4, KIF25-AS1, SLC11A1, ST8SIA5, AGXT, PRMT2IP, NLGN1, MGC2889,
ZFP2, IBSP, SLC5A2, IQCK, LRRTM2, HS3ST1, FGB, IL1R1, MGAM, SLC10A2, CDY1, TAF6L, SCAI, HDC, KLHL22, SCGB2A1, AMOT, CLDN17, FGFR2, NAA80, CPSF1, FAIM2, TCL6, PTGDS, GREM2,
RAPGEFL1, PLIN2, JAM2, MTSS2, MOBP, PSD4, COL21A1, CCDC87, PRLR, SPAM1, KCNC1, SUPT20H, XRCC4, RETN, SELP, CELP, PPP1R17, CARD10, CD7, SNCA, NFKB2, CLEC10A, TPM1, PMFBP1, CCDC181,
ZCCHC4, PDLIM4, LIME1, CD79A, HOXB6, RAPSN, PRKAR1B, TMPRSS2, ACSBG2, SLC6A1, CYP4F11, NRG1, HBS1L, HGF, CASP5, SRSF7, ABCC2, SPRR1A, RAG2, BTG2, FABP3, PTPRCAP, SEMA3B

Decreased expression (100):
AK5, HOXA1, LOC100286895, GDAP1, ZNF204P, H4C3, TINAGL1, ARL14, HOOK1, GTF2A1, INF2, STAG3, ZDHHC11, SMAD7, RFNG, OPLAH, ANKZF1, CASZ1, ENTPD5, AFAP1, ZNF264, TOM1, PPFIA3, ZNF767P, IFNAR1,
CATSPERZ, SUPT3H, SIRT2, ZNF83, SLC35F6, WDR76, SCN8A, GTF2H2B, KCNJ2, DDX31, SUZ12P1, NFIX, SERGEF, H3C3, LYPD1, PLCD1, CEMIP2, TSPAN8, KLF7, HSD17B14, ASB7, LMO7, HOXC10, ABHD18, NOD1,
ZNF76, PRKCE, PAK6, DRC8, PLCB3, CLN6, LRRC37A4P, PIM1, P3H1, GINS4, ZNF34, SPTBN2, MGC12488, SNRK, BCL2L2, MAN2C1, H2AJ, PLEKHO1, GMEB1, NINJ1, EMD, ADCY6, CBL, RCBTB2, APOLD1,
ZNF480, CFAP44, STK4, PCDHGB5, GPC3, CLSPN, PDLIM2, IER3IP1, IL17RA, KMT5A, CCDC68, MCMBP, RIN1, CHRNB1, GALNT14, NID2, CXCL3, IFI6, ZNF862, MACF1, NFKBIL1, PRR4, ADGRG2, ZNF668, LY6G5C

Set: dapsone-5078
